CRCGN009_HEPG2_24H:J06
Homo sapiens, Harmonizome dataset Carcinogenome Chemical Perturbation Carcinogenicity Signatures

1-[2,2-dichloro-1-(4-ethylphenyl)ethyl]-4-ethylbenzene 0.65 um perturbation at 24 h in HEPG2 (Carcinogenome)

Set type: small molecule perturbation
Association: gene-small molecule perturbation associations by differential expression of gene following small molecule perturbation
Measurement: gene expression by L1000 assay

Increased expression (15):
MYLK, UBQLN2, ABCC5, STIMATE, MLLT11, MINDY1, VGLL4, INPP4B, BACE2, GARRE1, TIAM1, ATP11B, PPARG, HERC6, GPATCH8

Decreased expression (19):
- FGFR4 (fibroblast growth factor receptor 4)
- ITFG1 (integrin alpha FG-GAP repeat containing 1)
- ST6GALNAC2 (ST6 N-acetylgalactosaminide alpha-2,6-sialyltransferase 2)
- PCNA (proliferating cell nuclear antigen)
- CD320 (CD320 molecule)
- IARS2 (isoleucyl-tRNA synthetase 2, mitochondrial)
- TLCD3A (TLC domain containing 3A)
- TLR4 (toll like receptor 4)
- CCNB2 (cyclin B2)
- PLK1 (polo like kinase 1)
- WASHC4 (WASH complex subunit 4)
- SLC7A5 (solute carrier family 7 member 5)
- ADI1 (acireductone dioxygenase 1)
- TNP1 (transition protein 1)
- NRIP1 (nuclear receptor interacting protein 1)
- EGF (epidermal growth factor)
- PRM2 (protamine 2)
- NLRP4 (NLR family pyrin domain containing 4)
- PRKCG (protein kinase C gamma)
